# H-8

Organism: Homo sapiens
Source: Enrichr library LINCS L1000 Chem Pert Consensus Sigs
Set type: genes differentially expressed after treatment with a drug or compound
Resource: https://maayanlab.cloud/sigcom-lincs/#/Download

Up-regulated or higher (249):
ABCF2, ABCF3, ADAM15, ADGRE5, ANKLE2, ANO1, AP1S1, ARHGAP29, ARHGEF3, ASPN, ATAD2, ATG101, ATP6V0B, AUTS2, B2M, BCAS2, BCL7B, BGN, BST2, CACNA2D3, CADM1, CALB2, CALD1, CALML5, CAND1,
CAPZB, CAST, CAVIN1, CCL2, CCL8, CCN1, CCNA2, CCNE2, CCNL2, CD200, CD93, CDC25A, CDC42, CDC6, CDC7, CHSY1, CLDN1, CLDN4, COL10A1, COL11A1, COL15A1, COL4A1, COL4A2, COL5A1, COL8A1,
CORO1A, CSDE1, CTPS1, CUL1, CX3CL1, CX3CR1, CYCS, DACT1, DCBLD2, DDX56, DEPDC1, DHCR24, DLK1, DLST, DLX2, DPH2, DPY19L1, DR1, DUSP7, EDRF1, EGFL6, EGR3, EIF2S3, EIF5A, ELOVL1,
ELOVL5, ERF, EXOC5, FGF13, FGFR2, FIP1L1, FOSB, FRS2, FUBP1, FUS, FZD1, GABRE, GABRP, GALNT3, GAS1, GBP1, GBP2, GIMAP5, GLI2, GLIPR1, GNA11, GNAI3, GNL2, GPATCH8, GPR171,
GPR88, GRAMD2B, GRB7, GTF2I, GZMB, HAT1, HIPK3, HLA-DQA1, HMGCS1, HOXC6, HSPG2, IFRD2, IGFBP3, IKZF1, IL6ST, INHBB, INPP5A, ITM2C, KCNK3, KRT19, KRT23, KRT7, LAMP5, LDLR, LEF1,
LHFPL6, LMNA, LMO4, LRIG1, LRRC15, LSM5, MAGEA1, MAGEA12, MAMLD1, MCL1, MCM4, MEF2C, MEX3D, MFAP5, MGP, MICA, MICAL2, MICALL1, MMP11, MPC2, MSL1, MSN, MTERF3, MYBL1, MYCBP,
NBPF10, NCAM1, NCBP1, NDC1, NFATC4, NOLC1, NOTCH2, NUTF2, OLFML2B, PBX1, PCSK6, PDAP1, PDGFC, PDLIM2, PDZD2, PEA15, PEG10, PEG3, PHKG2, PIP, PLAAT4, PLAU, PLK2, PLXNC1, POLA2,
POLR2L, PRKCH, PRPF4, PSMB2, PSMD3, RAB14, RAB2A, RAB5C, RANBP6, RAP1B, RBM34, REEP1, RHOC, ROPN1B, RPS26, RPS6KA5, RRP8, RRS1, RSU1, RTN1, S100A10, SACS, SAMHD1, SCAMP1, SCARB2,
SCGB1D2, SCGB2A1, SCGB2A2, SELL, SF3B4, SFN, SFRP1, SIRAL2, SLC26A2, SLC5A6, SLIT2, SMAD3, SMC6, SNAI2, SPARC, SPDL1, SPOCK2, SPP1, STAP2, STAR, STK10, STK17A, SUB1, TAF9B, TFAP2C,
TFRC, THBS1, THBS2, THY1, TMEM204, TNFSF4, TNIK, TOB1, TPM1, TSC22D2, TSPAN13, TSPAN4, TTF2, UTP14A, VANGL1, VTCN1, VWF, WDR3, WDR7, WT1, ZMPSTE24, ZNF267, ZNF652, ZW10

Down-regulated or lower (245):
ABCA8, ABHD2, ABHD6, ACAA2, ACAT2, ADA, ADAMTS1, ADGRG2, ADIRF, ADM, AGA, AGAP1, AHSP, AKAP12, AKR1B1, AKR1C1, AKR1C2, AKR1C3, ALDH1A1, ALDH1A2, ALDH2, ALOX5AP, AMACR, AMPD3, AOC1,
AQP3, ARG2, ASCL1, ASNS, ASS1, ATP10B, ATP1A2, ATP2A3, ATP8A1, ATP9A, AXIN1, BASP1, BCAS1, BCL2A1, BDH2, BHMT, CALML4, CAMK2N1, CAPG, CBR1, CCDC28A, CCNB1IP1, CCNG2, CD1A, CD1B,
CD1E, CDK19, CEACAM5, CEP57, CETN3, CFH, CFI, CGA, CHAC1, CHI3L1, CHL1, CHMP4A, CHST2, CLDN10, CLIP3, COL9A3, CPE, CTH, CXCL14, CYP1B1, DAB2, DACH1, DCTD, DEFA6, DEPP1,
DERA, DHRS7, DHRS9, DNASE1L3, ECI1, EMX2, ENOPH1, EPHB2, EPS8, F3, FABP6, FAXDC2, FBXO2, FCGRT, FHL1, FKBP1B, FLOT2, FN1, FOXG1, FXYD2, G0S2, GABARAPL1, GALC, GALNT6, GDF15,
GLRX, GNA14, GPNMB, GPR137B, GPSM3, GPX3, GRAMD4, GSTP1, GULP1, GYPC, HMOX1, HOXB7, HSPA2, HTATIP2, IDH2, IFI27, IFRD1, IGFBP5, IGFBP6, IL1R1, IL1R2, IMPA2, IPO13, IRS2, ISYNA1,
KAZN, KBTBD11, KHDRBS3, KIF1A, KLK3, LAMA3, LEPR, LGALS3, LGR5, LPAR1, LXN, LY75, LY96, LYZ, MAL, MAOA, MAP2K6, MDK, MEOX2, MFHAS1, MKNK1, MKNK2, MME, MMP3, MPP1,
MSMB, MSRB1, MYL6B, NAMPT, NEBL, NME4, NNMT, NRCAM, NTS, NUDT4, PAAF1, PAN2, PARM1, PCK2, PCOLCE2, PDLIM1, PFKM, PIR, PITPNC1, PLA2G2A, PLBD1, PLCB1, PLIN2, PLPP3, PNKP,
POLR2I, PPDPF, PPIC, PPM1H, PRUNE2, PSAP, PSAT1, PTEN, PTN, QPCT, R3HDM2, RARRES1, REG1A, RHOB, RNF44, RPS4Y1, S100A12, S100A6, S100P, SALL1, SAT1, SCN3A, SEMA3F, SEMA5A, SGK1,
SIM2, SINHCAF, SIRT5, SLC14A1, SLC16A4, SLC22A3, SLC2A10, SLC38A1, SLC38A2, SLC4A1, SLC7A1, SLC7A5, SLCO4C1, SMAD1, SPATA20, SPINK4, SPOCK1, SPRY2, STAT6, SWAP70, TENT5A, TF, TFF1, TFF3, TFPI,
TFPI2, TGFBI, TM7SF3, TMEM176A, TMEM176B, TOX, TSC22D3, TSPAN12, TSPAN6, TSPAN8, TUBB2B, UBE2L6, UCHL1, UCP2, VAT1, VWA5A, WDTC1, WFDC2, YBX3, ZNF580
